Organism: Homo sapiens
Source: Enrichr library LINCS L1000 Chem Pert
Set type: genes differentially expressed after treatment with a drug or compound
Resource: https://clue.io/

Up-regulated or higher (24):
ABL1, ADH5, ARHGAP28, ARID4A, BATF, CA12, CBFA2T2, CDK2, CFAP45, CHRDL1, CIZ1, CLCN7, CLPX, CLTA, DSG2, DYRK1B, EP400, GNB5, GTF2E2, MNAT1, NAXD, NOTCH1, PTPRF, RBM15B

Down-regulated or lower (6):
- IFNA14 (interferon alpha 14)
- MAP4K5 (mitogen-activated protein kinase kinase kinase kinase 5)
- NABP1 (nucleic acid binding protein 1)
- PTPRJ (protein tyrosine phosphatase receptor type J)
- RAB11FIP2 (RAB11 family interacting protein 2)
- ULK2 (unc-51 like autophagy activating kinase 2)

Gene set: CPC020 VCAP 6H-BRD-A03323675-10.0
